Perturbed factor: PCBP1 (DataSet_02_137)
Organism: Homo sapiens
Source: KnockTF
Method: differential expression after knockdown or knockout of a transcription factor or cofactor; direction is not given

Most changed genes, in the source's order (500):
EFCAB5, MIA, SIGLEC10, ABHD1, ERMN, FAIM2, PPP4R4, KCNJ16, TTC39C, PLEK, MYO1H, MASP1, ITGAL, ULK2, SEMA3C, GRIA2, MYH11, FAT3, SH3BP4, AIFM3, PKD2L1, FBLN2, ZIC1, CIDEB, SLC4A5,
CYP2E1, ATP10D, SPARCL1, RASAL3, CDH23, SLC4A9, MDGA2, STK32B, UBASH3B, SH3RF2, CD200R1, CATSPERE, ACP3, GGT5, ZBTB16, CHRM3, PSD3, DNAI1, PDE4D, SCUBE2, MT1H, VASH1, FLVCR2, DSC1, MCTP2,
ZMYND15, TMEM207, HCP5, COLQ, KCND2, AOX1, MYBPC2, GNLY, IQSEC3, CDK15, GCNT3, PLEKHA6, ENPP6, IGF2, NIBAN3, ALOXE3, SLC9A4, N4BP2L1, RIN3, GPR84, DYDC2, RRAGD, EPDR1, PLVAP, CPA2,
ABCG4, H2AC12, TXK, TRIM9, TSHZ3, FGD2, IFIT5, RBMS1, ALCAM, SSPOP, TUBA3E, SVOPL, ZNF682, SYCE1L, LTB, FSTL4, HAS1, FJX1, ITGAM, CD79B, SLC9A7, NGEF, LAMB4, METTL27, CASP4,
PCBP1, NTN5, SAMD11, ZFP28, ADAM11, DUOX1, PDE6G, COL9A1, ATP1A2, SPDEF, SPTBN5, PRDM16, DOCK5, PRSS23, XIRP2, ASB5, FHIP1A, MFSD2A, LYNX1, CCL27, THAP10, IL4, SSH3, HMCN1, IRS1,
AS3MT, RASGRF1, MYLK2, TBC1D10C, EGFL6, FLACC1, TIE1, CCL2, CALHM6, GLS2, LPAR6, LRRC25, CYP4F3, CHI3L2, RNF113B, ITGB2, CT47B1, CATSPERB, RIC3, DSCR9, RIN1, SCNN1D, TAC1, TRAF3IP3, VCAN,
MGLL, TRIM67, GJA3, BTN1A1, FNDC11, CYP27A1, MARVELD3, LRRTM2, ALB, ADCY1, HTRA3, HSPB7, PCBP3, CLCN1, SLCO6A1, KRT42P, LOC440028, PCDHGB5, TSPAN32, RNASE6, TMEM125, C12orf75, TBC1D16, MOBP, NSG2,
AFP, ARAP2, ABCC11, EXTL1, LYPD5, TNFRSF25, TMEM40, TSNAXIP1, DMGDH, CCR3, SATB1, CCDC144BP, SLAMF7, DSP, GBP1, RFTN1, ADAMTS10, ZNF80, ZACN, IL17REL, ABCC6P1, LY6G5C, TRIM73, PDZD7, PAQR6,
ANKRD7, SLC26A8, VRTN, ZC3H11D, MYO5B, LY86-AS1, H1-5, HECW2, MSI1, DNAI4, LCTL, MYH3, DRD4, TSPAN8, ALDH3A2, RAB43, RPS6KA2, TTC22, DSC3, GATA4, PRR7, EML5, LIN28A, MEIS3, TSPAN18,
MMP23B, SYS1-DBNDD2, CFAP299, HESX1, GNA15, GPC1, NRP1, RGS9, WFS1, NECTIN1, WWC1, PAPPA2, LDB3, WDFY4, TRPM1, DAGLA, NACAD, MDH1B, MMRN1, GNAL, SLC5A10, FAM167A, GOLGA7B, MEGF11, PRKAA2,
AIM2, KIF5C, XIRP1, ZNF804A, KSR2, SLFNL1, SLC22A13, TNFRSF10D, CD7, SLC26A9, GRAMD2A, ZNF135, RIMKLA, TMPRSS9, GREM2, RNASE10, OR6A2, FAM78B, CACNA1H, C10orf105, SCRT2, UGT1A10, PCP4L1, PCDHGA10, SNORA40,
PRKN, CHD5, GPR183, FBXO32, TMC4, SLC22A17, MT1G, CDHR4, H2AC16, TEX101, KCNMB4, KLK7, LAMA2, ABCC13, STRA6, PITX3, SLC5A11, RASGRP4, GCKR, SIGLEC12, SLC4A3, PLCB2, IL33R, RAB37, GTF2A1L,
CFP, SHC2, ZBTB8A, SLC25A27, LAMA4, SPACDR, IGSF9, LIPA, PSTPIP1, NLRC5, TMPRSS3, GJC2, CBLIF, ADAP1, CXCL1, ZNF793, LRGUK, RPA4, GAL3ST1, EPB41L4A, ARK2C, TMPRSS11B, RTN4RL2, CD3E, DEMA1,
TEKT5, C1QTNF12, ITGA3, CAMK2A, ITGA6, KCNIP3, CLIP4, CIMIP5, SLC30A2, SYNPO2L, PHETA2, H1-0, MOG, KIF4B, KCTD17, H2AC15, TTC39A, TMEM37, DOP1B, ABCB1, ZNF385D, NPPA, ARSD, DNAAF19, MAJIN,
FBLIM1, ZNF790, HAPLN3, ANKDD1A, ZNF836, PLEKHB1, HAL, CCNP, BBOX1, SERPINE2, TRIM54, PROK2, TM4SF1, FABP6, SDR9C7, CNTNAP2, ERC2, C2orf72, SPIB, CCL26, NLRP4, AGAP2, TPH2, CYTH4, SELENBP1,
PLA2G3, SLC4A8, IL11, ADHFE1, ST14, HPGDS, FMN1, ANKFN1, EPSTI1, CDK14, RAB15, PDE1C, LHX1, SLC16A10, MTSS1, CPA4, CD101, CNTN5, PGM1, S1PR1, AFAP1, RYR1, SCG5, A2ML1, CARMIL3,
ATP8B4, LAMC1, GLYCTK, UFSP1, SLC6A19, CMTM7, LRRC46, COL7A1, HSPB6, CD4, INSRR, FOXP3, SDK2, KCNK2, NLRC4, RAB36, CRISPLD2, SULT2A1, SLC16A6, CPE, TECTA, BCHE, SARDH, EDA2R, PDE6A,
HRH4, CHST5, CKAP4, MMP13, MYOF, PLCE1, CELA1, CYP1A1, FBN3, FCN3, ESPNL, GRIP2, GSDMC, CACNA2D4, TDO2, FGF18, CLEC18C, CLSTN2, KLHL10, PLB1, LRRC2, SLC18A2, SERPINB8, ARNT2, NLRP6,
MCTP1, LOC100128398, DTX3, THBD, TDRD6, UNC5C, ZAR1, RP1L1, GREB1, LPA, GPX3, XKR9, LOC100132215, LOC400794, SHISA9, LOC730102, CCL3L3, NTRK1, RASL11A, ZNHIT2, HFM1, AQP7, MEIG1, OPRL1, C9orf43,
TMEM232, RFPL4A, CFHR3, CXorf58, SGCE, FOXD1, SSC5D, MANEAL, LTBP2, FRMD6, PRSS38, FRAT1, H3C7, CORO6, HAPLN2, RYR2, LY6G6C, LY6G6F, RHPN1, KLF4, GNMT, NLRP7, LOC401127, H4C2, FPR3
